Set: CPC009 HA1E 6H-BRD-K01834163-10.0
Species: Homo sapiens
Database: Enrichr library LINCS L1000 Chem Pert
Set type: genes differentially expressed after treatment with a drug or compound
Resource: https://clue.io/

Up-regulated or higher (46):
AASS ADRA1A AKT3 ALDOB ARID4B CACYBP CAPRIN1 CDHR1 CEP97 DICER1 DNAJC9 DTL EFNB2 EP300 ERLIN1 FASTKD1 GAPDH HNF4G HSP90B1 HSPH1 IGHM IL16 IL27RA ITGB5 KIFC3
KLHL26 MELK NR0B1 NR0B2 NR3C1 NRG1 NRIP3 POLD4 PPP1R14B PTK2B RITA1 SLC27A3 SMC1A SYNGR3 TAF4 TAFAZZIN TJAP1 TMEM267 VCL WASHC3 ZNF586

Down-regulated or lower (26):
- ACOT9 (acyl-CoA thioesterase 9)
- ALDH7A1 (aldehyde dehydrogenase 7 family member A1)
- ANAPC5 (anaphase promoting complex subunit 5)
- ATG12 (autophagy related 12)
- ATP6V1D (ATPase H+ transporting V1 subunit D)
- BCAT1 (branched chain amino acid transaminase 1)
- CARD8 (caspase recruitment domain family member 8)
- CCDC33 (coiled-coil domain containing 33)
- CCDC40 (coiled-coil domain 40 molecular ruler complex subunit)
- CDK10 (cyclin dependent kinase 10)
- CNPPD1 (cyclin Pas1/PHO80 domain containing 1)
- DCAF6 (DDB1 and CUL4 associated factor 6)
- DKK3 (dickkopf Wnt signaling pathway inhibitor 3)
- DYRK2 (dual specificity tyrosine phosphorylation regulated kinase 2)
- ENTPD4 (ectonucleoside triphosphate diphosphohydrolase 4)
- FMO2 (flavin containing dimethylaniline monoxygenase 2)
- FOXG1 (forkhead box G1)
- FXYD5 (FXYD domain containing ion transport regulator 5)
- H4C4 (H4 clustered histone 4)
- KDSR (3-ketodihydrosphingosine reductase)
- KNG1 (kininogen 1)
- LHCGR (luteinizing hormone/choriogonadotropin receptor)
- MAPKAPK2 (MAPK activated protein kinase 2)
- NOP14-AS1 (NOP14 antisense RNA 1)
- SPAG7 (sperm associated antigen 7)
- ZNF862 (zinc finger protein 862)
